Organism: Homo sapiens
Source: Enrichr library Sciplex Drug Perturbation Signatures 2025
Set type: genes differentially expressed after treatment with a drug or compound
Resource: https://jaspar.elixir.no/

Up-regulated or higher (499):
CEP290, TPM3, TTC28, ABHD3, SKIC3, NRBP1, EEF2, ENOX1, HERC4, FTO, NHSL3, EXOC6B, ASCC3, DACH2, NEDD9, ELF3, MAP3K5, CCDC186, UBA1, PRDX1, FREM2, SPAG9, SPTSSA, KRT10, PMEL,
CYTH1, CRIM1, RNF24, BTG1, SCAMP2, TUBD1, CHST11, RPS28, KIF5C, CSRP1, TRIM2, RAB29, NCOA3, EIF4EBP2, LMTK2, CLEC3A, LOC112694756, STOM, SMYD3, PTPN13, PEDS1, CYRIB, USP25, ALDOC, PTMS,
COL26A1, MYL12B, SSBP3, MLXIPL, RDX, ADIPOR2, KLHL8, GIPC1, TMEM135, CD2AP, RTN2, PCYOX1, PSME1, NCOA7, RPL11, SLC6A6, HIF1A, PPM1G, TTBK2, SLC9A1, LGALS3, SORBS1, MAP1B, SYDE2, INSIG1,
SELENOP, RPS17, ZBTB20, H3-3B, RBM6, GCLC, HIPK2, PICALM, PHLDB2, UBE2H, PPM1D, ULK4, APLP2, ANO10, WWOX, PCBP3, USP32, PLA2G12A, COBLL1, SPIRE1, SCPEP1, VPS13B, ACAP3, NPTN, SUPT3H,
NR6A1, TMEM178B, ABTB2, RPS6KA5, FRYL, WASL, TNFRSF11B, GPC6, GLS2, CD81, DPF3, INSR, SGSM1, TULP4, PSMD6, MNAT1, USP9X, MFSD8, RAB10, MAPK10, GM2A, ATP6V1A, NPC1, NCEH1, EML2,
UST, ABCG1, DNAJC1, KMT2E, FOXP1, CMTM8, DDI2, KDM5B, TMOD2, HIP1, FGD6, PTPRK, LGALS1, RDH11, LYPD6, BSG, RNASE7, STK24, PIP5K1A, YWHAB, PRAF2, STAT1, FAM234A, SBF2, EPHA6,
RNASEK, TNFSF10, ADGRG6, PRKCSH, TSC22D2, CD24, UGCG, ARHGAP12, MYH14, TNIK, TBC1D8, NQO1, YPEL2, SPTLC2, OSGIN2, GNAI2, RAPH1, DEGS1, CBX4, CALR, GDPD1, ZSWIM6, GRIK5, COPE, TIMP2,
BASP1, EEIG2, AFF4, NCAM2, YWHAQ, DPEP2, ZNFX1, ERRFI1, AUTS2, ITPK1, MAN1A1, PPP1R12A, ADAMTS6, TIAM1, POLR2L, SLC26A5, EFNA5, CD36, H2BC8, ANKS1A, SIPA1L2, KYNU, EXT1, TACC1, SPTAN1,
SEZ6L2, PLEC, CNNM4, ARID5B, FBXO42, UBR1, NAA10, PTPN12, EPB41L5, ENTPD2, FMNL2, RNF149, ATXN7L3B, VKORC1, ERBB4, FLNA, CASZ1, NVL, SMARCD3, TOX2, RAB11FIP1, SSBP2, JPT1, PAPSS2, NFAT5,
SERP1, RERE, LPIN1, SLC35F5, UBR4, SOAT1, GPRC5A, WWC3, SLC25A21, PLIN3, TM7SF2, TRAFD1, INTS8, RPL18A, MT2A, CPEB4, NEO1, TEX2, SLC35F4, TCF7L2, TANC2, LMTK3, CAMSAP3, RPL26, PRKCA,
SELENBP1, RPL38, PPM1E, ZHX3, EGLN3, MUSK, HABP4, KYAT1, NT5E, PABPC1, IREB2, STXBP1, SQSTM1, KTN1, CTNNA1, HMCN1, TAOK3, RASSF3, HLTF, DLGAP4, TRAK1, MPP2, ZNF217, MYCBP2, GRB14,
KRT19, CGN, PKM, AAK1, THEM4, SH3KBP1, KIAA1958, SREBF1, RHPN2, AFAP1, RAD51B, JDP2, UBL3, COX7A2, PTGR1, GDF11, CRYBG1, PIAS1, ATP6V0D1, NOCT, ROCK2, CTNND2, TIMP3, ARMH1, S100A10,
SWAP70, PALLD, KIAA1217, KPNA4, ESPN, GDE1, SLC23A1, PHF14, CUTA, MAL2, ACTG1, SFTPA2, XKR6, UBE2E2, RPS2, ATP2B1, PIK3R3, CDC42BPB, RNF114, RIMS2, DHRS2, CALM1, SLC2A6, ACSL3, AVPI1,
APMAP, CALN1, CEP112, SGPP1, SPTBN1, WSB1, SOX2, NABP1, MARCHF10, TEAD1, EGFL7, INPP4A, SLC25A36, NLK, CBFA2T2, ATP6V0E1, RAP1A, KIAA0586, OTUD7A, DLGAP3, P4HB, STK39, PPL, SCD, CYB5B,
MEIS2, DCAF11, GNS, SERPINE1, DENND2C, GUK1, ARHGAP9, CLU, OST4, IQCN, ADGRL1, RTN3, PLEKHM3, B4GALT5, TUBA1A, TGFB2, ARL8B, PCSK1N, ZBTB46, KREMEN1, TMTC2, CBX1, LTBP3, RAB31, LTBP4,
CTSL, TPR, ATXN1, SAMD12, STRN, DOP1B, TOR1AIP2, EEA1, CD55, BOLA1, RB1CC1, IGF2BP2, ACSBG1, HSH2D, GRHL2, PLEKHB2, TNFRSF10B, COL4A6, RPL18, GRN, ERC2, RALGAPA2, ATP6AP2, ZFP36L1, MKNK2,
CYTH3, CERS6, DSCAM, PHTF2, LIPH, AFF1, CCNYL1, IFI6, RNFT2, MEGF9, PLD3, FBH1, KMT2C, ARHGAP35, RHOBTB3, PSD3, NPC2, CCDC88A, MIPOL1, KANTR, ZKSCAN1, CA8, TRIM37, ZNF821, TXNRD1,
RPS27, TXNIP, CITED2, CSNK1D, CHURC1, TCFL5, PPP1R15B, SLC12A2, NRAS, TENM1, BCAM, MTHFR, CDH18, AMN1, LMNA, CADM1, SLC38A2, SND1, PTRH2, CHPF, TEX14, RNFT1, ROBO1, CCSER2, SLC37A3,
PGAP1, RAB1A, MLLT3, PDE5A, OASL, ATP2B4, ABCC1, MYL12A, RPL3L, CLEC16A, ADGRV1, TBC1D9, NBEA, FNDC3B, RPS5, RPL28, AGTPBP1, BZW2, ATG5, FTH1, ZMYND8, ANKRD28, ELOVL6, IFT88, LRBA,
RPS3, ITPR2, CHORDC1, XPR1, DAD1, SH3GL3, CLIP2, DOCK4, PDLIM5, METAP2, BBS9, SNX29, MAP3K3, C1GALT1, GRB2, ZNF557, C1D, CLTC, VMP1, ENPP1, SAMD9, DYNLL2, CDKL5, INTS13

Down-regulated or lower (499):
ABCC3, ABCC5, ABHD2, ADAMTS19, ADAR, ADCY1, ADNP, AGAP1, AGO2, AGPAT3, AGR2, AHCTF1, AHNAK, AK1, AKAP9, ALCAM, ANK3, ANKLE2, ANKRD11, ANP32B, ANXA2, AOPEP, APBB2, APPBP2, AREG,
ARFGEF2, ARHGAP10, ARID1A, ARID1B, ARID2, ARID4A, ARL15, ARSG, ASH1L, ASPM, ATAD2, ATAD2B, ATL2, ATP8B1, ATP9A, ATRX, ATXN2, ATXN7, ATXN7L1, BAZ1A, BAZ1B, BAZ2B, BCAS3, BCL2, BCLAF1,
BIRC6, BLTP2, BMP7, BMPR2, BPTF, BRIP1, BRWD1, BTBD7, CACNG4, CAMKMT, CANX, CASK, CASP8AP2, CCDC170, CCND1, CCSER1, CD63, CDK13, CDK17, CELF1, CELSR1, CELSR2, CENPP, CEP350, CHD6,
CHD9, CLASP1, CLDN3, CMTM4, CMYA5, CNKSR3, COG5, COMMD10, COP1, COX6C, COX8A, CREBBP, CSDE1, CSE1L, CTBP2, CTSD, CTTN, CUEDC1, CUL1, CUL3, CUX1, CXXC5, CYB561, CYBA, CYP1B1,
DCAF5, DCAF7, DCDC2, DCP1A, DDX5, DDX6, DENND1A, DENND1B, DICER1, DIDO1, DLG1, DLG5, DNAJC22, DNMT1, DOCK1, DOCK6, DPP8, DROSHA, DSPP, DTNA, DTNB, DYM, DYNC1H1, ECE1, ECPAS,
EEIG1, EHBP1, EHMT1, EIF4B, ELAPOR1, ELOF1, ELP2, EMP2, ENO1, ENOSF1, EPHA4, EPN2, EPRS1, EPS15L1, ERBB3, ESR1, EVL, EXOC4, EZH2, FAF1, FAM174B, FBXL17, FGF13, FOXK2, FXYD3,
FZR1, GAPDH, GATA3, GATAD2A, GDI2, GFRA1, GLG1, GMPS, GNA14, GNAQ, GNAS, GNB1, GNGT1, GOLGA4, GOLGB1, GPHN, GREB1, GSE1, GTF2I, GTF3C2, GULP1, HACD2, HCFC1, HDGFL3, HEATR6,
HECTD1, HECW2, HIPK3, HLCS, HNRNPUL1, HS6ST3, HSP90AB1, HSPB1, IARS1, IGF1R, IGFBP4, IGFBP5, IGSF1, IMMP2L, INO80D, INPP4B, IQANK1, IRAK1, IRS1, ITFG1, ITGB4, ITGB5, ITPRID2, JMJD1C, KANSL1,
KAT6B, KAZN, KDELR2, KIF13A, KMT5B, KPNB1, KRT18, KRT8, KRT80, LARGE1, LARP1, LCORL, LDLR, LDLRAD4, LLGL2, LMBR1, LMNB1, LPCAT1, LRIF1, LRP10, LSG1, LY6E, MACC1, MACROD1, MACROD2,
MAGED2, MAGI3, MALRD1, MAML3, MAN2A1, MAP2K4, MAP3K1, MAP4, MAP4K3, MAPKAP1, MAST4, MBNL1, MBOAT7, MBTD1, MBTPS1, MCCC2, MCM3AP, MDM2, MED12L, MED13, MED13L, MGA, MGP, MIS18BP1, MKI67,
MLPH, MREG, MROH1, MSI2, MTCL2, MTG2, MYO5A, MYO5C, MYOF, N4BP2L2, NAALADL2, NALF1, NCKAP5, NCOA1, NCOA2, NCOA6, NCOR1, NCOR2, NEBL, NEK7, NFX1, NHP2, NHSL1, NIPAL2, NMD3,
NOL10, NOP58, NOS1AP, NPAS3, NR2F2, NRCAM, NRIP1, NRP1, NSD1, NSD2, NT5C3A, NUCKS1, NUFIP2, NUMA1, NUP107, NUP153, NUP160, PACS1, PAN3, PARD3, PARD3B, PATJ, PBRM1, PBX1, PBX3,
PCBD2, PCED1B, PDIA6, PDPR, PDS5A, PDS5B, PDXK, PGCKA1, PGR, PI4KB, PIK3CB, PITPNC1, PKN2, PKP4, PLCB1, PLEKHA5, PLXDC2, PLXNA4, PMEPA1, PPP4R3A, PRKCH, PRKDC, PRLR, PRR11, PRRC2B,
PRRC2C, PTBP2, PTK2, PTPRA, PTPRF, PTPRG, PUM2, PUS7, R3HDM2, RAB22A, RAB6A, RABEP1, RALGAPA1, RAN, RANBP17, RASSF8, RBM39, RBMX, RCOR1, REV3L, RFWD3, RFX7, RGS6, RMND1, RNASE12,
RNASE3, RNF115, RNF121, RNF38, RPL13A, RPL15, RPL27A, RPL30, RPN2, RPRD2, RPS14, RPS4X, RPS8, RREB1, RRP1B, RSF1, RXRA, SACK1B, SASH1, SCAF8, SCUBE2, SDK1, SEMA3C, SENP6, SEPTIN9,
SERINC3, SERINC5, SERPINA3, SET, SETDB1, SETX, SF3B3, SFPQ, SH3D19, SH3RF1, SHANK2, SIDT1, SIL1, SIPA1L1, SIPA1L3, SKA2, SLC24A3, SLC39A11, SLC39A6, SLC7A2, SLTM, SMAD3, SMC4, SMG1, SMIM14,
SMIM44, SMURF1, SMURF2, SPATS2, SPG11, SPIDR, SPOPL, SPTSSB, SRGAP1, SRRM2, SS18L1, ST8SIA6, STAG2, STARD10, STARD13, STC2, STIL, STRBP, STRN3, SUCLG2, SUCO, SULF2, SVIL, SYNE2, SYTL4,
TAF1, TAOK1, TAPBP, TBC1D5, TCF25, TENM3, TET2, TFF1, THADA, THOC2, THSD4, TLK1, TLK2, TM9SF3, TMBIM6, TMCC1, TMEM150C, TMEM164, TMEM64, TMPO, TMPRSS4, TMSB4X, TNPO1, TNPO2, TNRC18,
TOM1L2, TOP2B, TP53, TPD52L1, TPT1, TRAPPC9, TRIM33, TRIP12, TRPM7, TRPS1, TRRAP, TSC22D1, TUBA1B, TUBB, TUFM, UBAP2L, UBC, UBE2E1, UBE2G1, UBE3A, UBE4B, UBTF, UBXN4, UGDH, UNK,
URI1, USP34, UVRAG, VAPB, VAV2, VPS72, WDFY3, XBP1, XPO1, XRCC5, YWHAE, ZCCHC7, ZFHX3, ZFR, ZMYM2, ZMYM4, ZNF148, ZNF33A, ZNF609, ZNF638, ZNF644, ZNF804B, ZNRF1, ZRANB3

Gene set: MCF7 ABEXINOSTAT 1ΜM 24H
